Gene set: AC-21-PO16_0.01uM
Species: Homo sapiens
Database: Harmonizome dataset NIBR DRUG-seq U2OS MoA Box Gene Expression Profiles
Description: Dose=0.01uM, (6-Oxo-[1]benzofuro[3,2-c]chromen-9-yl) sulfamate (Novartis, 44385311)
Link: https://pubchem.ncbi.nlm.nih.gov/compound/44385311
Set type: drug perturbation
Association: gene-drug perturbation associations by differential expression of gene following drug perturbation
Measurement: gene expression by RNA-seq

Increased expression (66):
- ATOX1 (antioxidant 1 copper chaperone)
- GSTP1 (glutathione S-transferase pi 1)
- COX8A (cytochrome c oxidase subunit 8A)
- MYL6 (myosin light chain 6)
- RPS5 (ribosomal protein S5)
- RPS15 (ribosomal protein S15)
- RPL18 (ribosomal protein L18)
- RPS11 (ribosomal protein S11)
- RPL18A (ribosomal protein L18a)
- RPL37A (ribosomal protein L37a)
- POLR2L (RNA polymerase II, I and III subunit L)
- SSR4 (signal sequence receptor subunit 4)
- EIF5AL1 (eukaryotic translation initiation factor 5A like 1)
- RPS27 (ribosomal protein S27)
- UBC (ubiquitin C)
- RPS14 (ribosomal protein S14)
- LAMTOR4 (late endosomal/lysosomal adaptor, MAPK and MTOR activator 4)
- PHPT1 (phosphohistidine phosphatase 1)
- CCT7 (chaperonin containing TCP1 subunit 7)
- NDUFA11 (NADH:ubiquinone oxidoreductase subunit A11)
- RPL28 (ribosomal protein L28)
- MAGED1 (MAGE family member D1)
- C12orf57 (chromosome 12 open reading frame 57)
- ECI1 (enoyl-CoA delta isomerase 1)
- NDUFA13 (NADH:ubiquinone oxidoreductase subunit A13)
- CD59 (CD59 molecule (CD59 blood group))
- ROMO1 (reactive oxygen species modulator 1)
- SSNA1 (SS nuclear autoantigen 1)
- COX6B1 (cytochrome c oxidase subunit 6B1)
- C19orf33 (chromosome 19 open reading frame 33)
- SNRPB (small nuclear ribonucleoprotein polypeptides B and B1)
- POLR2E (RNA polymerase II, I and III subunit E)
- RPLP2 (ribosomal protein lateral stalk subunit P2)
- FAU (FAU ubiquitin like and ribosomal protein S30 fusion)
- SCAND1 (SCAN domain containing 1)
- COX5B (cytochrome c oxidase subunit 5B)
- RPL35A (ribosomal protein L35a)
- KRT17 (keratin 17)
- NR2F6 (nuclear receptor subfamily 2 group F member 6)
- LGALS1 (galectin 1)
- S100A9 (S100 calcium binding protein A9)
- BLVRB (biliverdin reductase B)
- MLF2 (myeloid leukemia factor 2)
- NDUFB7 (NADH:ubiquinone oxidoreductase subunit B7)
- ELOB (elongin B)
- TIMM17B (translocase of inner mitochondrial membrane 17B)
- TNNT1 (troponin T1, slow skeletal type)
- BOLA2B (bolA family member 2B)
- RPS16 (ribosomal protein S16)
- YDJC (YdjC chitooligosaccharide deacetylase homolog)
- TMEM160 (transmembrane protein 160)
- CALR (calreticulin)
- VPS28 (VPS28 subunit of ESCRT-I)
- TIMP1 (TIMP metallopeptidase inhibitor 1)
- NDUFA3 (NADH:ubiquinone oxidoreductase subunit A3)
- ZNF221 (zinc finger protein 221)
- BUD31 (BUD31 spliceosome associated protein)
- TNF (tumor necrosis factor)
- S100A6 (S100 calcium binding protein A6)
- PIKFYVE (phosphoinositide kinase, FYVE-type zinc finger containing)
- KEAP1 (kelch like ECH associated protein 1)
- HSPB1 (heat shock protein family B (small) member 1)
- TAGLN2 (transgelin 2)
- HSD17B10 (hydroxysteroid 17-beta dehydrogenase 10)
- AP2S1 (adaptor related protein complex 2 subunit sigma 1)
- NDUFB10 (NADH:ubiquinone oxidoreductase subunit B10)

Decreased expression (13):
- SF1 (splicing factor 1)
- RHEB (Ras homolog, mTORC1 binding)
- RPL11 (ribosomal protein L11)
- VIM (vimentin)
- ARF6 (ARF GTPase 6)
- CCSER2 (coiled-coil serine rich protein 2)
- RNF34 (ring finger protein 34)
- SLC39A7 (solute carrier family 39 member 7)
- ZDHHC4 (zDHHC palmitoyltransferase 4)
- HRNR (hornerin)
- ATP5PF (ATP synthase peripheral stalk subunit F6)
- ACTG1 (actin gamma 1)
- NFKBIA (NFKB inhibitor alpha)
